# Oxacillin

Organism: Homo sapiens
Source: Enrichr library LINCS L1000 Chem Pert Consensus Sigs
Set type: genes differentially expressed after treatment with a drug or compound
Resource: https://maayanlab.cloud/sigcom-lincs/#/Download

Up-regulated or higher (243):
MPO, OLFML3, TENM1, RIMBP2, NEUROD1, CTSS, DCX, WASL, TOX3, SRPX2, CD200, MUC4, DUOX2, RPH3AL, TUBB2B, SEC63, PDZRN4, FCER1G, RMND1, TBX2, ANXA10, SORD, PWP1, TRIM36, RAB33A,
CTNNB1, HSPB8, CDC40, EFHD1, NRIP1, CASP10, AZU1, PFKFB3, STAT6, CCNI, DIO2, POLG2, SEMA4C, ZNF43, KCNN2, RAMP1, CTSE, DNAJC12, KIF1A, TRIM22, PRR11, MPPED2, TAOK1, CANT1, KCNS3,
ZNF516, NLGN4X, PPP2R5E, SMC1A, MMP12, TPST1, COL10A1, CYP1A2, ARHGAP26, TFF1, SMTN, ESR1, AGPAT5, NPIPB3, AGR2, SRP54, NR2F6, LTF, GPM6B, PGR, SDC3, RFC5, BAZ1A, RARRES2, SLC39A6,
ISL1, SLC17A7, CAMP, TDG, ELANE, COIL, KIAA0753, LCP1, AHNAK2, TMBIM4, NMB, RBM42, MUC1, ZNF141, PGK1, TFAP2C, ISOC1, OLFM1, CALR, PRTN3, S100A12, JPT1, MAPT, MARCKSL1, KCNJ15,
TXNDC9, FUT9, PCSK2, ZNF44, PFAS, GPRASP1, TBCB, FUS, YME1L1, AMPH, HAUS2, RNASE2, ZNF146, ZNF586, SAMD4A, PLAU, ZMYM2, MMP7, PLN, CORO1A, ABCA6, SFPQ, ARHGDIB, IFNAR1, ICAM1,
NUDT9, ERLIN2, DES, CNN1, ZNF302, NCAM1, NHERF1, OLFM4, CTSO, MMP8, LRRC37A3, ACTG2, ASCL1, NOTCH2NLA, CUX2, S100A9, LAMB1, PPFIBP1, CRYBG1, STK26, LPCAT1, MYH11, MXRA5, CERS6, MMP11,
ARG2, SFRP4, CHSY1, CADPS2, HSPA1A, HNRNPH1, NPTN, UBQLN2, KRT19, CCDC47, TYROBP, ZNF160, GOLGA8H, S100A8, GJA1, ZNF264, PEG3, ZNF587, SUSD4, TNIP1, PTPRE, CXCL6, RASL11B, SLC39A14, ZNF721,
MARK1, TMED2, RBPMS, NOL11, EIF5, PPP1R12A, BCHE, MAPK10, APBB2, MAPK1IP1L, ADA, POLR2I, SCUBE2, SETBP1, ACAT2, TSPAN12, OSR2, ATP8B1, FHL2, NLRP2, RAC2, GHR, PHACTR1, ZNF573, NELL2,
NUP85, ATP5MC2, STON1, PELI1, RAB27A, BMI1, ZNF177, GGA3, FBXW12, CXCL5, RNF167, XPO7, IKBKE, MAOA, GTF2H3, CXCL1, IGFBP4, CDC20, PLAC8, AMIGO2, HSD11B1, AEBP1, ALOX5AP, ADAMTS5, MAP9,
HBB, RPL36AL, ELAVL4, HSD17B6, GOLM1, TRAPPC2, IFT27, PSMA3, POLR3G, KLHL23, TMX1, PTPN13, DYNLT1, LMO3, PRKAG2, KCNMB1, NPY1R, LAMC2

Down-regulated or lower (246):
ABCC4, ADAMDEC1, ADAMTS1, AHR, AKAP12, AKR1B1, AKR1C1, AKR1C2, AKR1C3, ALDH1A1, ALDOB, ANPEP, ANXA1, APOBEC3B, AQP3, ARAP2, ARHGAP29, ARID5B, ASAP2, ASNS, ASRGL1, ASS1, ATF3, ATP1A1, ATP6V1D,
AZGP1, BCAT1, BEX3, C3, CA2, CALML4, CALML5, CAPN2, CAST, CCL19, CCL2, CCNB2, CD2, CD36, CD9, CDC25B, CDK2AP1, CEMIP2, CFB, CHI3L1, CLDND1, CLIC4, CLIC5, CLU, CNN3,
CNPY3, COBL, COL1A1, COL1A2, COL6A2, COL6A3, COL9A3, COLEC12, CPS1, CPVL, CRIP2, CSRP2, CST3, CTSV, CYBA, CYBRD1, DAB2, DAP, DFFB, DHRS11, DHRS3, DLK1, DNAJB6, DOCK10, DOK5,
DPYD, DPYSL2, DSP, ECI2, EGR1, ELN, EPHB2, EPHB6, F2RL1, FABP1, FABP4, FAM171A1, FAR2, FBXO21, FCER1A, FGFR2, FGFR3, FN1, FOLR1, FOSB, FTH1, FXYD2, FZD5, FZD6, GAS6,
GGH, GIMAP4, GNG11, GPC3, GPX3, GPX4, GREM1, GSN, GTPBP8, GUCY1A1, HMGA1, IGF2BP3, IL17RB, IL18, IL6, IL6ST, IL7R, ITM2C, ITPRID2, KANK1, KDM5D, KIF1B, KLF2, KLF4, KLF5,
KLK6, KLK7, KLK8, KRT23, KRT81, LGALS2, LGALS3, LGR5, LMNA, LMO2, LOX, LPAR1, LRIG1, LYPD1, MANSC1, MAP7, MEA1, MECOM, MEIS1, MLF1, MSLN, MUC16, MXRA7, MYL6B, MYOF,
NACC2, NCK1, NECTIN3, NEK7, NFATC4, NFKBIB, NNT, NOS3, NPAS2, NPY, NR3C1, NRP1, NTRK2, OPTN, OXTR, PALMD, PCK1, PCK2, PDZD2, PFKL, PHYH, PIP, PKP2, PLCB1, PLD3,
PLEKHB1, PLK2, PLXNA1, POSTN, PPARG, PPP1R16B, PRKCA, PRNP, PSAT1, PSIP1, PTN, PTX3, RCAN1, RCAN2, RELN, RGS4, RNASE6, ROBO1, S100A10, S100A6, SCAND1, SCG2, SCGB1D2, SCGB2A1, SCGB2A2,
SCML1, SDC4, SERPINE2, SERPINI1, SGK1, SH3BP4, SH3GLB2, SHTN1, SIRT3, SLC1A3, SLC26A2, SLC27A2, SLIT2, SOX11, SOX17, SOX9, SPATS2L, SPOCK2, SPRY1, SPRY2, STC2, STK24, SYBU, TARBP1, TBC1D8,
TCEAL9, TGFBI, THAP11, TIMP2, TLR4, TM4SF1, TNFRSF11B, TNFRSF21, TOB1, TOMM34, TOR1A, TP53BP2, TRIB2, TRIM29, TSC22D1, TUBA1A, TYMP, USP6NL, VIM, ZFHX4, ZIC1
